# Testosterone-375 mg/kg in CMC-Rat-Liver-3d

Organism: Rattus norvegicus
Source: Enrichr library DrugMatrix
Set type: genes differentially expressed in rat or human cells and tissues after a compound
Resource: https://ntp.niehs.nih.gov/drugmatrix/

Up-regulated or higher (310):
A2m, Aasdhppt, Acaa2, Acadvl, Acat1, Actr10, Adh1c, Adh7, Adi1, Adtrp, Agt, Agxt2, Ahcy, Aifm1, Ak3, Akap4, Akr1d1, Akr7a3, Aldh6a1, Alg5, Anp32a, Aox1, Apcs, Apoa1, Apoa2,
Apoe, Apoo, Arf5, Arg1, Atp5f1a, Atp5pb, Atp6v0b, Azgp1, Babam2, Banf1, Bcap31, Bkgd, Bzw1, C1qbp, C4bpa, C4bpb, C5l1, C9, Ca3, Cacybp, Calm2, Canx, Cbs, Ccl22, Cd63,
Cdc42, Cdk11bl1, Cdo1, Cela1, Ces1e, Cfi, Chpt1, Cib1, Cisd1, Clta, Cp, Cpt1a, Cpt2, Csad, Ctbp1, Ctsc, Ctsd, Ctsl, Cxcl1, Cyb5a, Cycs, Cyp2c22, Cyp2c6, Cyp3a18, Cyp3a23-3a1,
Dazap1, Ddc, Ddx6, Decr1, Dhrs1, Dhrs7, Dlat, Dnajb9, Dram2, Dstn, Dus1l, Dusp2, Dynll1, Ebpl, Echdc2, Echs1, Eef1b2, Eif2s1, Eif2s2, Eif5, Emc3, Enpp2, Enpp3, Ephx1, Esd,
Fabp7, Fahd1, Fbxo9, Fcf1, Fgb, Fmo1, Fmo3, Gamt, Gc, Gchfr, Gdi2, Gfm1, Gjb1, Glul, Glyatl2, Glyr1, Gnai3, Gne, Grpel1, Gsta2, Gstm1, Gstt3, Gtf2h5, Gys2, Haao,
Hadh, Hadhb, Hao2, Havcr1, Hdip1, Hibadh, Hmga2, Hmgcs1, Hmgn3, Hnrnpa1, Hnrnpf, Hp, Hprt1, Hsbp1, Hsd17b12, Hsd3b7, Hspe1, Hypk, Icam1, Il1rap, Inhbe, Isyna1, Itih4, Ivns1abp, Kcna2,
Ldha, Ldhal1, Lyplal1, Mal2, Mgat2, Mgat3, Micos10, Minpp1, Mpc1, Mrpl16, Mrpl30, Mrpl41, Mrpl43, Mrpl53, Mrps14, Mrps23, Msrb1, Mtch2, Mtx2, Nae1, Ndufb11, Ndufb5, Ndufs7, Nfe2l2, Nipsnap3a,
Nop10, Npm1, Nqo1, Nr1h3, Nt5e, Nupr1, Orm1, Osgin1, Otc, Park7, Pawr, Pcca, Pccb, Pcsk7, Pdcd6, Pdia3, Pecr, Pfdn1, Pfkfb1, Pgk1, Pgrmc1, Phpt1, Pigr, Plpp2, Plrg1,
Pnpla2, Pnrc2, Pon1, Pon2, Popdc2, Ppcs, Ppp1cb, Prdx1, Prdx2, Proc, Psma1, Psma5, Psma6, Psmb7, Psmg1, Puf60, Rab11a, Rab5if, Rbbp7, Rbp1, Rcl1, Rdh16, Retsat, RGD1561181, Rhoa,
Rhot1, Rida, Rnf130, Rnpc3, Rpl10, Rpl10a, Rpl32, Rpl6, Rps11, Rps17, Rps3a, Rps5, Rps8, Rpsa, Rraga, RT1-Da, Scn4a, Sdcbp, Sdf2l1, Sdhd, Sec11a, Sec11c, Selenof, Selenop, Selenow,
Sephs2, Serp1, Serpina3m, Serpina3n, Slc16a1, Slc25a20, Slc25a3, Slc25a30, Slc27a2, Slc37a4, Slc3a2, Smim14, Snrnp27, Snrpel1, Snw1, Snx3, Snx5, Srsf5, Stard7, Stat3, Stmn1, Stmp1, Sub1, Suclg1, Sult1b1,
SULT1C1, Sumo3, Tacr1, Tceal8, Tcp1, Tfam, Timm10, Timm13, Timm23, Tm4sf4, Tmem147, Tmem176a, Tmem256, Tmem38b, Tnfsf12, Tpt1, Tram1, Tspan12, Txn1, Txnip, Uba2, Ube2b, Ubl3, Ubqln1, Ugdh,
UGT1A6, Ugt2b15, Uqcrh, Vdac2, Vdac3, Vmp1, Yipf1, Ywhah, Zc3h15-ps3, Zfand6

Down-regulated or lower (290):
Ehd1, Tst, Macrod1, Slc22a1, C17h6orf62-ps1, Samm50, Gpm6a, Sult1a1, Col18a1, Hal, Pmvk, Hsd17b6, Agpat2, Serpina11, Tmed9, Clec4f, Klf15, Abcc6, Nfib, Pkig, Serpind1, Mst1, Mfn2, Mpnd, Rbpms2,
Cops9, Insig2, Papss2, Myh9, Cth, Marchf6, Depp1, Ppa1, Lmbrd1, Bmp1, C1qa, F10, Hacl1, Ugp2, LOC685548, Alb, Arap1, Acta2, Lipc, P2ry2, Hspa8, C2, Ndufb7, Inmt, Lyve1,
Mvd, Tmed10, Tmem205, Tbca, Xpo7, Sdhb, Uso1, Mfsd2a, Ckap5, Diaph1, Asgr2, Sult1e1, Serpina3c, Nnt, Ttc13, Cxcl12, Eci3, Apoc1, Notch2, Adhfe1, Nr1h4, Slc22a18, Rpl23, Cyp51, Tsku,
Acly, Abcb11, Tent2, Lcat, Upb1, Irf2bpl, Amfr, Tln1, Ftcd, LOC100125365, Sptbn1, Psmd2, LOC120102456, Rarres2, Npc2, Plg, Slc46a1, Selenbp1, Cdh1, Akr1a1, Enpep, RGD1564906, Copz1, HSD3B, Pnp,
Lrp1, Xylb, Fahd2a, Gsta3, Acp2, Urah, Tmem97, Pttg1ip, Cisd3, Rnase4, Cavin3, G6pc1, Ccz1, Slc22a7, Sc5d, Ca5a, Sqor, Isca2, Rack1, Bckdhb, Eef2, Smad5, Vtn, Itih3, Cope,
Cyp3a9, Slc10a1, Lhpp, Cideb, C1qb, RGD1565157, Tmpo, Cyp2c11, Lamp1, Atf3, Cd74, Dhrs3, Fem1b, Serping1, Ibsp, Ghdc, Pklr, Adora3, Dpyd, Tsc22d1, Eef1g, Mrfap1, Vps51, Nomo1, Pabir1,
Xpc, Slc25a25, Vegfa, Msmo1, Ctsf, Fads2, Acadm, Spp2, Dennd2b, Os9, Ctss, Fmo5, Pck1, Maob, Pyroxd2, Ei24, Dhtkd1, Aldh3a2, Kank1, Necap1, Urod, Atp5mc2, Pts, Prodh2, Acox2,
Tmem14c, Prodh1, Cmbl, Sod1, Apoa5, Ttn, Hnrnpm, Nsdhl, Grhpr, Sigmar1, Akr1c14, Timm8a1, Lage3, Cyp2e1, Vkorc1, Dcxr, Pdia4, Wbp1l, Tmem223, Acy1, Srd5a1, Rfc1, Smpd1, Rpl39, Parp16,
Ccl6, Tgoln2, Gls2, Cmtr1, Cpb2, Avpr1a, Acss2, LOC120101643, Oas1k, Pdia5, Ethe1, Cyp2f4, Tmem50a, Ddx54, Cdv3l1, Macroh2a1, Stac3, Spcs3, Cpn1, Prelid1, Hrg, Map2k5, Shmt2, Cyp1a2, Mbl1,
Baat, Grn, Fbp1, Rps19, Fcna, Mgat4b, Sert1, Src, Slc19a2, Gbe1, Gck, Amacr, Serpina10, Stard10, Cyp4f6, Cdc50a, Cyp2a2, Stt3b, Alad, Ndufa3, Ang, Txndc15, Tmem254, Gnmt, Dmgdh,
Tmed7, Tat, C1qc, Pemt, Kynu, Clpx, Comt, Slco2b1, Fasn, Rnf19a, Fabp1, P4hb, Irak1, Dgat2, Dlc1, Tspan31, Fth1, Oaf, Mogs, Zfp36l1, Fetub, Lamtor2, Stbd1, Scarb1, Sult2a1,
Acsl4, Sparc, Fads1, Cox5a, C3, Mat1a, RGD1565889, Ebp, Trap1, Nit2, Wbp2, Cyp7a1, Csrp1, Ppp1r3c, Carhsp1
